# CRCGN012_HEPG2_24H:E01

Organism: Homo sapiens
Source: Harmonizome dataset Carcinogenome Chemical Perturbation Carcinogenicity Signatures
Set type: small molecule perturbation
Association: gene-small molecule perturbation associations by differential expression of gene following small molecule perturbation
Measurement: gene expression by L1000 assay

iq 21.02 um perturbation at 24 h in HEPG2 (Carcinogenome)

Increased expression (49):
- CIAO3 (cytosolic iron-sulfur assembly component 3)
- STK10 (serine/threonine kinase 10)
- ABHD6 (abhydrolase domain containing 6, acylglycerol lipase)
- CCDC86 (coiled-coil domain containing 86)
- TIAM1 (TIAM Rac1 associated GEF 1)
- ANO1 (anoctamin 1)
- NFKBIA (NFKB inhibitor alpha)
- IKZF1 (IKAROS family zinc finger 1)
- MCOLN1 (mucolipin TRP cation channel 1)
- PPARG (peroxisome proliferator activated receptor gamma)
- RPL39L (ribosomal protein L39 like)
- CYCS (cytochrome c, somatic)
- CEBPD (CCAAT enhancer binding protein delta)
- HSD17B11 (hydroxysteroid 17-beta dehydrogenase 11)
- MLLT11 (MLLT11 transcription factor 7 cofactor)
- BACE2 (beta-secretase 2)
- RAP1GAP (RAP1 GTPase activating protein)
- MOK (MOK protein kinase)
- VAT1 (vesicle amine transport 1)
- FKBP5 (FKBP prolyl isomerase 5)
- KIFBP (kinesin family binding protein)
- SMIM40 (small integral membrane protein 40)
- HDGFL3 (HDGF like 3)
- ATP11B (ATPase phospholipid transporting 11B (putative))
- OLAH (oleoyl-ACP hydrolase)
- GATA3 (GATA binding protein 3)
- DDIT4 (DNA damage inducible transcript 4)
- NPDC1 (neural proliferation, differentiation and control 1)
- LGALSL (galectin like)
- FCHO1 (FCH and mu domain containing endocytic adaptor 1)
- NSDHL (NAD(P) dependent 3-beta-hydroxysteroid dehydrogenase NSDHL)
- GRK3 (G protein-coupled receptor kinase 3)
- DNAJB2 (DnaJ heat shock protein family (Hsp40) member B2)
- SEMG1 (semenogelin 1)
- LOC122526780 (uncharacterized LOC122526780)
- DUSP6 (dual specificity phosphatase 6)
- LY6G6C (lymphocyte antigen 6 family member G6C)
- ZNF107 (zinc finger protein 107)
- SPTAN1 (spectrin alpha, non-erythrocytic 1)
- TBP (TATA-box binding protein)
- GPER1 (G protein-coupled estrogen receptor 1)
- SMARCD2 (SWI/SNF related BAF chromatin remodeling complex subunit D2)
- TXNRD1 (thioredoxin reductase 1)
- ZFP36 (ZFP36 zinc finger CCCH-type)
- SEMG2 (semenogelin 2)
- TUBA3E (tubulin alpha 3e)
- PSORS1C2 (psoriasis susceptibility 1 candidate 2)
- SGTA (small glutamine rich tetratricopeptide repeat co-chaperone alpha)
- ETFB (electron transfer flavoprotein subunit beta)

Decreased expression (35):
LDHD PCNA CCNB2 DSG2 TARBP1 RRP12 RPIA KDM3A CRELD2 CCNB1 IER3 B4GAT1 SLC7A5 TRIB3 YME1L1 SPAG4 NGRN ICAM3 ZMIZ1 GDPD5 NRIP1 MAPK13 GID8 HERPUD1 IFITM1
MAP4K4 TOR1A SOX4 PARP12 IRGQ PRPF18 DNAJB6 RAI14 SLC35B1 TRIM24
